# Vascular mutants zebrafish, PMC4781882 (Table4)

Organism: Homo sapiens
Source: Enrichr library Table Mining of CRISPR Studies
Set type: hits from tables of published CRISPR screens

Genes (15):
TEK, HEY2, SHH, LMO2, CDH2, CCM2, KDR, KRIT1, ALK1, UNC45A, VHL, PLCG1, MTTP, CDH5, HEG1

Study: PMC4781882
